# Sulfisoxazole_NCI-H661

Organism: Homo sapiens
Source: Harmonizome dataset Tahoe Therapeutics Tahoe 100M Perturbation Atlas
Set type: drug perturbation
Association: gene-drug perturbation associations by differential expression of gene following drug perturbation
Measurement: gene expression by RNA-seq

Sulfisoxazole perturbation in NCI-H661 cell line (Tahoe Therapeutics)

Increased expression (100):
- UACA (uveal autoantigen with coiled-coil domains and ankyrin repeats)
- AKAP9 (A-kinase anchoring protein 9)
- RPL4 (ribosomal protein L4)
- DOCK5 (dedicator of cytokinesis 5)
- PARD3B (par-3 family cell polarity regulator beta)
- AKAP12 (A-kinase anchoring protein 12)
- DHFR (dihydrofolate reductase)
- GOLGA4 (golgin A4)
- BCAS3 (BCAS3 microtubule associated cell migration factor)
- GPC4 (glypican 4)
- EXT1 (exostosin glycosyltransferase 1)
- RPS18 (ribosomal protein S18)
- RBM25 (RNA binding motif protein 25)
- ERC1 (ELKS/RAB6-interacting/CAST family member 1)
- RB1CC1 (RB1 inducible coiled-coil 1)
- DENND4A (DENN domain containing 4A)
- FOXG1 (forkhead box G1)
- TTC17 (tetratricopeptide repeat domain 17)
- MYH9 (myosin heavy chain 9)
- MBD5 (methyl-CpG binding domain protein 5)
- SPECC1L (sperm antigen with calponin homology and coiled-coil domains 1 like)
- SMYD3 (SET and MYND domain containing 3)
- NBEA (neurobeachin)
- WWOX (WW domain containing oxidoreductase)
- ZNF608 (zinc finger protein 608)
- GLS2 (glutaminase 2)
- SATB2 (SATB homeobox 2)
- PPFIBP1 (PPFIB scaffold protein 1)
- PPP6R3 (protein phosphatase 6 regulatory subunit 3)
- SRSF11 (serine and arginine rich splicing factor 11)
- RPS2 (ribosomal protein S2)
- WSB1 (WD repeat and SOCS box containing 1)
- PLEC (plectin)
- LCA5 (lebercilin LCA5)
- HDAC8 (histone deacetylase 8)
- KDM4B (lysine demethylase 4B)
- FOXN3 (forkhead box N3)
- DSCAM (DS cell adhesion molecule)
- NALF1 (NALCN channel auxiliary factor 1)
- PCDH18 (protocadherin 18)
- ITGA2 (integrin subunit alpha 2)
- ANK2 (ankyrin 2)
- PER1 (period circadian regulator 1)
- ELAVL3 (ELAV like RNA binding protein 3)
- IGF2R (insulin like growth factor 2 receptor)
- IGFBP3 (insulin like growth factor binding protein 3)
- GREB1L (GREB1 like retinoic acid receptor coactivator)
- FOXP2 (forkhead box P2)
- MRE11 (MRE11 double strand break repair nuclease)
- INHBA (inhibin subunit beta A)
- EIF4H (eukaryotic translation initiation factor 4H)
- ASPH (aspartate beta-hydroxylase)
- DCBLD2 (discoidin, CUB and LCCL domain containing 2)
- NR2F1 (nuclear receptor subfamily 2 group F member 1)
- ERP44 (endoplasmic reticulum protein 44)
- REV3L (REV3 like, DNA directed polymerase zeta catalytic subunit)
- SOS1 (SOS Ras/Rac guanine nucleotide exchange factor 1)
- PLOD2 (procollagen-lysine,2-oxoglutarate 5-dioxygenase 2)
- MINDY2 (MINDY lysine 48 deubiquitinase 2)
- ARID1A (AT-rich interaction domain 1A)
- SRRM1 (serine and arginine repetitive matrix 1)
- NCOR2 (nuclear receptor corepressor 2)
- KCNQ5 (potassium voltage-gated channel subfamily Q member 5)
- SET (SET nuclear proto-oncogene)
- SPTBN1 (spectrin beta, non-erythrocytic 1)
- MACROD2 (mono-ADP ribosylhydrolase 2)
- STC1 (stanniocalcin 1)
- BHLHE40 (basic helix-loop-helix family member e40)
- NONO (non-POU domain containing octamer binding)
- DOT1L (DOT1 like histone lysine methyltransferase)
- RIMS2 (regulating synaptic membrane exocytosis 2)
- GIGYF2 (GRB10 interacting GYF protein 2)
- MPRIP (myosin phosphatase Rho interacting protein)
- SMC1A (structural maintenance of chromosomes 1A)
- H1-4 (H1.4 linker histone, cluster member)
- CDK6 (cyclin dependent kinase 6)
- PITPNC1 (phosphatidylinositol transfer protein cytoplasmic 1)
- RBMS3 (RNA binding motif single stranded interacting protein 3)
- SOCS5 (suppressor of cytokine signaling 5)
- SPIDR (scaffold protein involved in DNA repair)
- SLC25A12 (solute carrier family 25 member 12)
- NBR1 (NBR1 autophagy cargo receptor)
- MEF2A (myocyte enhancer factor 2A)
- CCND1 (cyclin D1)
- ATM (ATM serine/threonine kinase)
- RPL18 (ribosomal protein L18)
- LUC7L3 (LUC7 like 3 pre-mRNA splicing factor)
- SPIRE1 (spire type actin nucleation factor 1)
- MAML3 (mastermind like transcriptional coactivator 3)
- PRRC2C (proline rich coiled-coil 2C)
- PARP4 (poly(ADP-ribose) polymerase family member 4)
- NFE2L1 (NFE2 like bZIP transcription factor 1)
- ARHGAP21 (Rho GTPase activating protein 21)
- KLHL24 (kelch like family member 24)
- TBC1D22A (TBC1 domain family member 22A)
- REST (RE1 silencing transcription factor)
- FARS2 (phenylalanyl-tRNA synthetase 2, mitochondrial)
- NUBPL (NUBP iron-sulfur cluster assembly factor, mitochondrial)
- FNIP1 (folliculin interacting protein 1)
- BOD1L1 (biorientation of chromosomes in cell division 1 like 1)

Decreased expression (100):
VIM, HSPA5, IMMP2L, GAPDH, ANKRD33B, PABPC1, PEG10, GPC3, HSPD1, RPS16, HSP90B1, TOP2A, ROBO1, NUCKS1, BACH2, ADGRL2, ACTG1, TSC22D2, PDIA3, PHIP, RPLP0, GNAS, POTEF, SPAG9, TPT1,
MRPS30, EMP1, ANXA2, FNDC3B, CALU, FBXO11, RFPL4B, COL1A2, YES1, STRN3, ENAH, UBC, B2M, TUBA1B, ADGRV1, ZNF217, YWHAB, RPL23, HMGA1, TMSB4X, RAD21, DYRK1A, PFN1, CITED2, AHNAK,
PTMA, RPS6, CAVIN1, CXADR, G2E3, PPP1R12A, RTN4, ADNP, CDC73, KPNB1, TPX2, SETD5, HNRNPU, MEIS2, ISG15, CENPF, HS3ST5, THBS1, COTL1, HSPB1, ARL6IP1, YWHAZ, RHEB, SOX5, MAP4,
SEMA3A, KHDRBS1, CDH6, LDHA, MAP1LC3B, ADAM9, LHFPL6, MKLN1, MDK, HSP90AA1, MARCKS, CSDE1, YWHAE, MTF2, S100A10, COL11A1, FAM171B, COPB1, ZFPM2, RAB1A, PGK1, TMEM123, RPL35A, ATP5F1B, RPLP1
